Neratinib_NCI-H460
Homo sapiens, Harmonizome dataset Tahoe Therapeutics Tahoe 100M Perturbation Atlas

Neratinib perturbation in NCI-H460 cell line (Tahoe Therapeutics)

Set type: drug perturbation
Association: gene-drug perturbation associations by differential expression of gene following drug perturbation
Measurement: gene expression by RNA-seq

Increased expression (100):
- FN1 (fibronectin 1)
- HSP90AB1 (heat shock protein 90 alpha family class B member 1)
- CXCL8 (C-X-C motif chemokine ligand 8)
- PTPN12 (protein tyrosine phosphatase non-receptor type 12)
- PABPC1 (poly(A) binding protein cytoplasmic 1)
- RNF145 (ring finger protein 145)
- APLP2 (amyloid beta precursor like protein 2)
- PCBP2 (poly(rC) binding protein 2)
- PHLDA1 (pleckstrin homology like domain family A member 1)
- ASPH (aspartate beta-hydroxylase)
- CYP1B1 (cytochrome P450 family 1 subfamily B member 1)
- KMT2E (lysine methyltransferase 2E (inactive))
- PSD3 (pleckstrin and Sec7 domain containing 3)
- NUP58 (nucleoporin 58)
- MSN (moesin)
- SEMA3A (semaphorin 3A)
- VMP1 (vacuole membrane protein 1)
- LDHA (lactate dehydrogenase A)
- CTSC (cathepsin C)
- NAMPT (nicotinamide phosphoribosyltransferase)
- HSP90AA1 (heat shock protein 90 alpha family class A member 1)
- NQO1 (NAD(P)H quinone dehydrogenase 1)
- CD109 (CD109 molecule)
- PDLIM5 (PDZ and LIM domain 5)
- KTN1 (kinectin 1)
- IGFBP3 (insulin like growth factor binding protein 3)
- B2M (beta-2-microglobulin)
- SLC44A1 (solute carrier family 44 member 1)
- ENO1 (enolase 1)
- UBA6 (ubiquitin like modifier activating enzyme 6)
- HNRNPU (heterogeneous nuclear ribonucleoprotein U)
- ITPRID2 (ITPR interacting domain containing 2)
- MCL1 (MCL1 apoptosis regulator, BCL2 family member)
- HILPDA (hypoxia inducible lipid droplet associated)
- PDIA3 (protein disulfide isomerase family A member 3)
- STC1 (stanniocalcin 1)
- PDIA6 (protein disulfide isomerase family A member 6)
- FAM13A (family with sequence similarity 13 member A)
- TOP2A (DNA topoisomerase II alpha)
- MFF (mitochondrial fission factor)
- CENPF (centromere protein F)
- RBPJ (recombination signal binding protein for immunoglobulin kappa J region)
- TXNIP (thioredoxin interacting protein)
- FNDC3B (fibronectin type III domain containing 3B)
- FTH1 (ferritin heavy chain 1)
- TXNRD1 (thioredoxin reductase 1)
- SET (SET nuclear proto-oncogene)
- DPP10 (dipeptidyl peptidase like 10)
- LAMB1 (laminin subunit beta 1)
- TPM3 (tropomyosin 3)
- NRG1 (neuregulin 1)
- HNRNPA1 (heterogeneous nuclear ribonucleoprotein A1)
- SPTBN1 (spectrin beta, non-erythrocytic 1)
- BNIP3 (BCL2 interacting protein 3)
- CDC42BPA (CDC42 binding protein kinase alpha)
- ADAM9 (ADAM metallopeptidase domain 9)
- SERPINB2 (serpin family B member 2)
- CITED2 (Cbp/p300 interacting transactivator with ED-rich tail 2)
- KDM6A (lysine demethylase 6A)
- COL4A6 (collagen type IV alpha 6 chain)
- MYOF (myoferlin)
- DCBLD2 (discoidin, CUB and LCCL domain containing 2)
- ANXA5 (annexin A5)
- SERPINE2 (serpin family E member 2)
- SP3 (Sp3 transcription factor)
- CUL3 (cullin 3)
- P4HB (prolyl 4-hydroxylase subunit beta)
- CHD1L (chromodomain helicase DNA binding protein 1 like)
- GPAT3 (glycerol-3-phosphate acyltransferase 3)
- FXR1 (FMR1 autosomal homolog 1)
- DPY19L1 (dpy-19 like C-mannosyltransferase 1)
- TBC1D8 (TBC1 domain family member 8)
- BTAF1 (B-TFIID TATA-box binding protein associated factor 1)
- SH3KBP1 (SH3 domain containing kinase binding protein 1)
- WAC (WW domain containing adaptor with coiled-coil)
- PTGR1 (prostaglandin reductase 1)
- ITGA6 (integrin subunit alpha 6)
- CD46 (CD46 molecule)
- CTSL (cathepsin L)
- ATP5F1B (ATP synthase F1 subunit beta)
- USP9X (ubiquitin specific peptidase 9 X-linked)
- LAMC1 (laminin subunit gamma 1)
- AHR (aryl hydrocarbon receptor)
- FAM120A (family with sequence similarity 120 member A)
- HDGF (heparin binding growth factor)
- NFKBIA (NFKB inhibitor alpha)
- DSTN (destrin, actin depolymerizing factor)
- PKM (pyruvate kinase M1/2)
- ACSL3 (acyl-CoA synthetase long chain family member 3)
- XPO1 (exportin 1)
- ZNF292 (zinc finger protein 292)
- TMBIM6 (transmembrane BAX inhibitor motif containing 6)
- PRKAA2 (protein kinase AMP-activated catalytic subunit alpha 2)
- STC2 (stanniocalcin 2)
- FOSL1 (FOS like 1, AP-1 transcription factor subunit)
- PGM2L1 (phosphoglucomutase 2 like 1)
- DUSP4 (dual specificity phosphatase 4)
- ANP32E (acidic nuclear phosphoprotein 32 family member E)
- RBM25 (RNA binding motif protein 25)
- UBXN4 (UBX domain protein 4)

Decreased expression (100):
- HSPA5 (heat shock protein family A (Hsp70) member 5)
- CD55 (CD55 molecule (Cromer blood group))
- TPT1 (tumor protein, translationally-controlled 1)
- PDE10A (phosphodiesterase 10A)
- EFNA5 (ephrin A5)
- PDE4D (phosphodiesterase 4D)
- VIM (vimentin)
- ZC3HAV1 (zinc finger CCCH-type containing, antiviral 1)
- TMSB10 (thymosin beta 10)
- RPLP1 (ribosomal protein lateral stalk subunit P1)
- ABL2 (ABL proto-oncogene 2, non-receptor tyrosine kinase)
- CDH11 (cadherin 11)
- TM4SF1 (transmembrane 4 L six family member 1)
- GAPDH (glyceraldehyde-3-phosphate dehydrogenase)
- RPS24 (ribosomal protein S24)
- TBXT (T-box transcription factor T)
- PITPNC1 (phosphatidylinositol transfer protein cytoplasmic 1)
- CDH13 (cadherin 13)
- FNDC3A (fibronectin type III domain containing 3A)
- TFPI2 (tissue factor pathway inhibitor 2)
- TRIO (trio Rho guanine nucleotide exchange factor)
- RPL34 (ribosomal protein L34)
- RPL26 (ribosomal protein L26)
- RPL12 (ribosomal protein L12)
- RPL23 (ribosomal protein L23)
- RPL19 (ribosomal protein L19)
- PRKN (parkin RBR E3 ubiquitin protein ligase)
- CTIF (cap binding complex dependent translation initiation factor)
- SMAD2 (SMAD family member 2)
- PTMA (prothymosin alpha)
- TAF1D (TATA-box binding protein associated factor, RNA polymerase I subunit D)
- RPS8 (ribosomal protein S8)
- RPL38 (ribosomal protein L38)
- KYNU (kynureninase)
- ACTG1 (actin gamma 1)
- ADGRD1 (adhesion G protein-coupled receptor D1)
- RPS6 (ribosomal protein S6)
- S100A10 (S100 calcium binding protein A10)
- RPS27A (ribosomal protein S27a)
- RPL37A (ribosomal protein L37a)
- NT5C2 (5'-nucleotidase, cytosolic II)
- RPL31 (ribosomal protein L31)
- HERC4 (HECT and RLD domain containing E3 ubiquitin protein ligase 4)
- RABGEF1 (RAB guanine nucleotide exchange factor 1)
- SMYD3 (SET and MYND domain containing 3)
- RPL35A (ribosomal protein L35a)
- RPS29 (ribosomal protein S29)
- RPS19 (ribosomal protein S19)
- RPL9 (ribosomal protein L9)
- RPL36 (ribosomal protein L36)
- SRGAP1 (SLIT-ROBO Rho GTPase activating protein 1)
- CREB5 (cAMP responsive element binding protein 5)
- MDM2 (MDM2 proto-oncogene)
- RPS21 (ribosomal protein S21)
- SAMD4A (sterile alpha motif domain containing 4A)
- YBX3 (Y-box binding protein 3)
- AGTPBP1 (ATP/GTP binding carboxypeptidase 1)
- MBD5 (methyl-CpG binding domain protein 5)
- WARS1 (tryptophanyl-tRNA synthetase 1)
- RPS16 (ribosomal protein S16)
- RPL37 (ribosomal protein L37)
- RPL4 (ribosomal protein L4)
- BASP1 (brain abundant membrane attached signal protein 1)
- INTS6 (integrator complex subunit 6)
- FNIP1 (folliculin interacting protein 1)
- GDA (guanine deaminase)
- NCOA7 (nuclear receptor coactivator 7)
- RBMS3 (RNA binding motif single stranded interacting protein 3)
- PLCB4 (phospholipase C beta 4)
- RPL35 (ribosomal protein L35)
- HDAC4 (histone deacetylase 4)
- RPS25 (ribosomal protein S25)
- PALLD (palladin, cytoskeletal associated protein)
- MORF4L2 (mortality factor 4 like 2)
- RPH3AL (rabphilin 3A like (without C2 domains))
- RPL36A (ribosomal protein L36a)
- RPS12 (ribosomal protein S12)
- NHS (NHS actin remodeling regulator)
- ATP1B3 (ATPase Na+/K+ transporting subunit beta 3)
- CRIM1 (cysteine rich transmembrane BMP regulator 1)
- RPS23 (ribosomal protein S23)
- RPL32 (ribosomal protein L32)
- GPC6 (glypican 6)
- RPS28 (ribosomal protein S28)
- AGAP1 (ArfGAP with GTPase domain, ankyrin repeat and PH domain 1)
- RPL11 (ribosomal protein L11)
- ANKRD11 (ankyrin repeat domain 11)
- OSMR (oncostatin M receptor)
- GNAS (GNAS complex locus)
- RIGI (RNA sensor RIG-I)
- RPL30 (ribosomal protein L30)
- SMOC1 (SPARC related modular calcium binding 1)
- PLCB1 (phospholipase C beta 1)
- SLC38A2 (solute carrier family 38 member 2)
- IARS1 (isoleucyl-tRNA synthetase 1)
- ZSWIM6 (zinc finger SWIM-type containing 6)
- SLC2A13 (solute carrier family 2 member 13)
- LAMA1 (laminin subunit alpha 1)
- ANTXR1 (ANTXR cell adhesion molecule 1)
- EXT1 (exostosin glycosyltransferase 1)
